# CRCGN014_HEPG2_3H:J22

Organism: Homo sapiens
Source: Harmonizome dataset Carcinogenome Chemical Perturbation Carcinogenicity Signatures
Set type: small molecule perturbation
Association: gene-small molecule perturbation associations by differential expression of gene following small molecule perturbation
Measurement: gene expression by L1000 assay

4,4'-thiobis(6-tert-butyl-m-cresol) 40.0 um perturbation at 3 h in HEPG2 (Carcinogenome)

Increased expression (1000):
SHB, TERT, NR1H2, TRAPPC6A, UBE2L6, TIMP2, RFNG, MAMLD1, BZW2, PTGS2, IL1B, PTK2B, DNM1, SLC27A3, UBQLN2, NOTCH1, P4HTM, CAPN1, CCNA1, PLP2, CIAO3, NPDC1, PTPN6, PRKCQ, CBR3,
GHR, SOCS2, SH3BP5, PIK3CA, MMP2, DNMT3A, RAC2, LYN, PPP1R13B, IFNAR1, IGFBP3, STXBP2, FCHO1, PSMB10, MSRA, STIMATE, PLA2G4A, PTPRK, GRIN2A, HDAC9, VAV3, FAABTP, CHAC1, DENND2D, THSD4,
MUC1, PMM2, CEBPD, PTPN7, CAB39L, KIAA1614, RRS1, ITFG1, CTSD, BTK, EML3, SOX2, RTN2, PRKX, FUT1, NFKBIE, TRIM13, H2BC21, AURKB, RAI14, KIAA0930, WASHC5, SNX7, BUB1B, CHST4,
WRNIP1, EPN2, MEST, EDN1, RASL11B, APOBR, ZFR2, MPC2, ST3GAL5, RAB11FIP2, UNC13A, CXCR4, GADD45A, EMC10, TENT4A, CAMTA2, BPHL, SPINT1, PARP6, KIFBP, HYOU1, CPSF4, ZNF362, TESK1, ARHGEF2,
STAP2, DNAJB5, DCAF4, POLM, ARMCX4, TREM2, USP53, P4HA2, FEZF2, ALAS1, FGF5, PTK2, CDC42EP3, FRMPD4, KCNJ5, PRSS16, ZBTB3, ZNF623, ETS1, CBR1, CPLX3, CCDC30, SSTR3, ICAM5, CLEC5A,
MOB3B, GABRA4, TAS2R4, NMBR, EPN3, DGKB, CORO1A, CCL2, FOS, PFKFB3, SYNPO2, MAP7, SCN8A, VAV1, HTR1E, SLAMF8, OR10H3, DBF4B, TBX5, PRAMEF10, INSRR, GPRC5D, RTL8A, GRIN2B, AMELY,
NXPH3, IKBKB, RASA2, FCER1G, SBDS, SIGLEC9, FZD1, ADGRG1, CYB561, PRDM14, AJAP1, GUCY2F, BARX1, GPATCH2L, ARPIN-AP3S2, ABCC5, FGFR2, CLDN14, C2CD2L, GHRH, PTMS, ST8SIA3, MYCL, DOP1B, ZBTB48,
TFAP2A, ST18, ADCYAP1R1, ELMO3, KHDRBS2, UNC5B, TBXA2R, INPP4B, MYBL1, ADCYAP1, ALX3, KCNA1, TAS2R3, ADORA3, CD200R1, TSC22D3, TGFB3, ARHGAP8, EFCAB14, GNL1, TEX13A, CRYBB1, SPATA7, RRH, SLC35A1,
C5AR2, COLEC10, CPLANE1, HSPA1A, ARL4C, STX4, TCIRG1, TRIM2, LMAN1L, NIT1, GPR85, ECM1, CRX, SNPH, GAS6, SYP, NGB, RALYL, JAG2, CACNA1C, SLC24A4, TRHR, AIFM2, JCAD, KRT32,
NEUROG3, KIF26B, KERA, TMEM158, AIPL1, ADAMTS12, CCDC92, ZIC4, RHBDL1, RASAL1, CAMK1D, ACVRL1, CCR9, CSNK1E, GRIK4, ACVR2B, TLN1, DFFA, OR2C1, LDHB, TNFAIP8L2-SCNM1, CDH22, IGFBP5, INPP1, GNAT2,
STARD8, FGF18, GRM3, LOC124900193, G6PC2, GPR132, ZNF358, TDRD12, PLXNB1, EID1, MAGIX, SIRPA, IMPG2, POU6F2, DGKA, SOX3, TIMM22, CPM, AP3M2, CCDC57, LTB, ISYNA1, HTRA1, CRB1, FABP6,
GNAT1, ROBO3, OR3A3, OR5I1, HERC6, ARMCX1, TM6SF1, KIF5A, N4BP3, TNFSF8, C3AR1, PRRG3, ANXA1, RUSC2, LAIR1, SYT13, FRAS1, H2BC15, PIK3R5, MPPED1, FGF23, COL4A1, CEBPZ, SLC27A6, CYP17A1,
DOC2A, HCN4, BEX4, LGALS13, PPARD, EXO5, VTCN1, DRP2, GPR176, TACR3, RBM41, LPAR3, KHDC1L, CDKL1, ZNF692, RAPGEF1, CCRL2, CHRM2, ATP6V1B1, RNLS, NEU2, MSMB, MTMR11, ATP11B, NR5A1,
KL, SCN4A, GRB7, RFPL3, CD300A, SPI1, EFR3B, FLCN, TMEM35A, GJA9, ZNF250, MBTD1, HOXB1, EVI2A, RALA, PRR15L, ZFP36, BCO1, PCDHGA11, SLC16A8, SLC1A7, PSG2, MUS81, CACNA1H, KCNE1,
RGCC, TRABD, ITGA5, SYN3, ZKSCAN4, KCNB2, OR10J1, SNX13, VASH1, HSD17B1, DUSP4, SEMA7A, PRTN3, BAMBI, TRHDE, PLCH2, PCDHGA9, MYO1F, HSF4, GHSR, SLC34A1, EPB41L4A, KLHL1, LGALS9C, OR1F1,
SLC22A13, NXF3, HUNK, TYROBP, OMP, ARSA, PLA2G2E, MYOF, ZNF34, GPR32, ADAM9, MKRN3, SLC20A2, CACNG3, ZNF514, C2CD2, NALF1, IKZF2, MMRN2, IL36R, SAMD14, KRTAP2-3, NHERF2, PRKG1, KLK15,
PTPRC, LINC02210-CRHR1, DENND1B, IL25, SRI, SLCO3A1, KCNJ9, OPLAH, NACAD, BNC1, SCN3A, HCRTR1, KIAA0408, RNF115, SSTR4, MMP9, TMEM40, SPAM1, PROP1, FJX1, ACOT11, MSI1, PSG5, PLSCR1, TASL,
PRKCD, APOL5, ATP2A3, FILIP1L, CNTN2, RECK, SCN2A, SPIN2A, CDCP1, KDM6B, SLC2A11, ZNG1A, ZBTB44, EMILIN2, LINC02854, PLA2G2F, NT5E, TBX6, LRRK1, TMEM143, FLT1, MILR1, CDH9, COL19A1, NTNG2,
PTPRD, ATG10, AVPR2, FAIM, TGM5, GDI1, EYA3, FRMD4B, OR1A2, GPR173, GREM1, ETV3, MOCS1, NOX4, KIAA0319, H2BC6, ONECUT1, TAS2R13, SPACA1, ANKRD6, RAPGEF3, TRIM49B, AP3B2, FGD2, PAF1,
ZIM3, TSEN2, GRHL2, TMEM265, RBPJL, DPYSL3, GPR50, ZNF132, VPS35L, KCNH6, RBM8A, CDK10, ARHGAP22, CAMSAP2, POM121L2, RPS6KA6, CD9, CTNND1, INSIG1, GATA3, KCNIP2, SIGLEC6, RGPD1, SLC9A3, OPN1MW3,
PICK1, KLF7, CALCOCO1, CSRNP2, HYI, NOS1AP, ADAP2, TMEM212, FABP3, RNASE6, SEMA6B, KCNA10, VN1R1, NPR1, PTPRU, RGS10, OR10H1, H2AP, VEZT, KIF24, PCDHGA8, COL8A2, SLC2A4, ZNF500, MC3R,
DAGLA, SARM1, NEUROG1, MAPK11, HTR6, EFNB3, BICRA, DYRK1B, ZKSCAN3, CCDC33, RNF186, GABRB2, GABRR1, CABP2, EXD3, RIC3, POU4F3, TOM1L2, PDZD7, CISH, PGM5, SEPTIN4, MAGEC3, MMP24OS, DUSP21,
CAMKV, PTGS1, SLC6A3, OXCT1, DCAF13, IQGAP1, SORCS3, ABHD18, GSTT4, CDK3, EPHB1, PMAIP1, ZSCAN9, BAD, PARP8, ZIC3, MAGI2, PPP2R3A, GP9, EPHA7, TACR2, DNAH2, TOR1A, AKAP5, HPSE,
H2AZ2, ZNF221, AGAP2, TRAPPC14, RAPGEF5, KIT, PRAMEF12, BRS3, TES, MFNG, PRDM12, PARM1, SYK, MC5R, H2AJ, AMH, SULF1, UBE2J1, SLC9A2, SNX27, VSX1, PLEKHG3, FPR3, PURG, B3GALT4,
PDE9A, SERPINE1, CELSR1, HECW1, P2RY4, DYRK3, SLC7A10, FGD1, SLC19A3, INHBC, PLCL1, DOT1L, ERC2, TMEM63A, RASL10A, CELSR2, GRM5, FSCN2, TBC1D30, PRKCE, RUNX2, MAGEA8, RGS16, BCL2, ANKH,
ZNF257, ITGA8, SH2D3A, HOXB8, PTTG2, RIPK4, S100A4, DMPK, MMP27, IPO13, TCEA2, CEP152, EPX, RHEX, FN3K, ANKS1B, NHERF4, FGF12, HGSNAT, SCIN, ZNF354A, HSFX2, TEP1, PRDM9, GALR2,
NFATC4, CALCR, SLC8A2, PLA2G7, TAS2R16, GABRQ, CCDC71, PCDHGA1, CRLF2, LGALS12, MYO16, ABCA1, S100A5, CALHM2, CALM3, GTPBP2, PKD1, DSE, RMDN3, NANOG, PCGF1, CACNA1F, LILRB4, WDR91, CA7,
GRM6, PCDHGC3, ARNT2, CRYBA4, PRAF2, DNAJB2, SEZ6L, OR2B2, MSR1, NOPCHAP1, RB1, FRMD4A, PSG6, PDE6H, PAFAH2, MYH15, PRKAG2, TBX1, H2BC12, HPCAL4, FAM204A, ATOSB, RANBP17, IFNW1, GABRA5,
MAU2, FBXL12, SLC5A2, NYX, PCDHA6, TCEAL9, KCNJ3, EHD2, ZNF224, KCNB1, FHL2, MEF2C, GPC1, SEC14L4, ZNF440, LDOC1, GCNT4, RASA3, AKT3, MGAM2, PNMA3, LOXL2, BHMT, TMEM259, TUFT1,
ZNF248, TRPM2, TSC2, SREK1IP1, LOC122526780, PLEKHG5, CARD9, FAM246A, OSGIN2, TAS2R8, TAOK1, GRM8, RCVRN, CHRM5, CAMK2A, ADCY2, NEUROD1, CEMP1, RNF17, POU2F3, SLC16A2, SLC22A2, OR7C2, KCNK5, IFNA5,
STXBP5L, ADRA1B, IFT140, CNKSR2, DEFA5, CD37, CDC45, AQP7, IFT27, UBE2W, KLF13, PSG11, SEPTIN5, OR12D3, CCKAR, MYOC, ARMCX5-GPRASP2, TANC2, SLC1A2, KCNAB3, HOXA2, SEPSECS, CRELD2, AMOT, GALNT8,
OPN1SW, SLC1A3, MMP1, GPR75, FMNL3, DDIT4, LARP6, PTPRF, STC1, TAS2R9, ATP8B4, CACNB3, CDX4, RAB40A, LPAR2, FST, MAPK12, IMPG1, QPCTL, NAXD, LUC7L, OTUD7B, FGF20, PTPRN, GRM7,
DNAJA3, IFT22, TRIM56, PAX1, LUZP4, PEX5L, NDUFAF5, CYSLTR1, KIR3DL1, RPGRIP1, TENM4, TYW2, ARHGEF15, HSPB6, GJB5, HPGDS, PROZ, USP29, ZNF507, SLC43A3, PTCRA, RAB3B, KLF8, CACNG2, PCDHGB5,
ATXN10, BTC, CNTNAP3B, B3GALT5, CLEC10A, APOL3, TAS2R10, ADAMTS7, ATF7, TCP10L, OR1D2, KRT37, OTULINL, RAB21, CHRNA2, COQ8B, KIRREL1, MMP24, SLC28A1, CST8, PDE12, PSORS1C1, ADRA2B, ZNF235, E4F1,
IL1R1, HS3ST3A1, ADGRF1, ZNF778, OR7E24, OR2J3, GBX2, CEBPE, DNAI4, HTR3B, PDE1B, IFNA16, PLEKHO2, CTBP2, NPY4R2, RAPGEF4, PATJ, ADRA1A, AP4E1, POLR3C, PEX11A, SH3PXD2A, FBXL7, IDO1, IL22,
SIRT6, IVNS1ABP, IRF6, ARHGDIB, NRP2, PCDHA2, GPR68, MAP7D3, ASB1, RAD51, SCG5, UNC45A, NECAB2, EVI2B, LAMB4, RAI2, FOLR3, GIPR, CLDN7, SORBS3, FCGR2B, KCNMB3, ZNF492, CEP41, TRIM46,
HRK, CHRNB4, RPS6KA5, OR51E2, TMEM204, HCK, LRIT1, SH2B3, SYN1, HTR7, RORC, PACSIN1, EXPH5, PIP5K1C, CSF1, PDCD1LG2, HABP2, GRIN2C, KCNS3, ADIRF, GPRASP1, OVOL3, ZIM2, RCBTB2, SLITRK2,
DUSP8, DTX3, CRYGA, ARR3, ZNF75D, KCNAB1, CLEC1B, PTPN9, TRIM3, SHC2, HTR5A, MIMS2, KCNV1, LATS1, IL3, GPER1, CASP10, IDUA, HES2, CARD14, ZNF589, SAMD4B, SPOCK3, MPP3, TNFSF12,
MC2R, ZNF215, OR1E1, OR7C1, EPS8L1, RFTN1, ABCA2, PLSCR2, ACTL6B, IKZF1, CRYBA2, ESR2, RIMS2, MYBPH, MAPK10, DMTF1, DCX, IL17RA, PAX4, SCRT1, P2RX6, JHY, KRT35, PCDHGA10, UCP1,
MEAK7, ADCY9, NIBAN1, NHLH2, AMIGO2, TMEM156, EXT1, OR7A10, GTF2IRD2B, LRRTM2, CAMSAP1, TDRD3, RGL4, PLXNB2, PRDM5, CCDC9, KRT12, H4C7, KCNJ14, GEMIN8, XRCC3, ZNF154, PTPN21, SATB1, TNFRSF11B

Decreased expression (915):
FASTKD5, TARBP1, PROS1, B4GAT1, HACD3, PGM1, ETFB, SLC25A13, ENOPH1, ADI1, MRPS2, ARFIP2, ABCB6, PKIG, CLTC, NCK1, CASP7, CNDP2, GET1, CRYZ, CD58, IARS2, GLOD4, EAPP, HAT1,
PIK3R4, SPAG4, HMGA2, POLR1A, CDC20, TSPAN6, ANXA7, TSKU, PRCP, AFG3L2, DSG2, IDH1, RNASE7, AKAP8, G3BP1, PUF60, CHPT1, TCFL5, TLCD3A, CDK1, CHMP6, CCNA2, PGRMC1, STAMBP, CASP3,
KIF14, TCTN1, GALE, LYRM1, THAP11, MRPS16, PCBD1, PGAM4, TCERG1, PLEKHJ1, IDE, ACOT9, NNT, NIPSNAP1, PSMD10, WDR7, LRPAP1, STK25, DHRS7, MELK, ATP1B1, RBBP4, GNAS, YTHDF1, KDELR2,
ERBB2, HMOX1, GRWD1, PTGES3, COPB1, LDHD, NAP1L4, SEC23A, GALNT1, CDC25B, DHX29, ADO, CASC3, HDAC2, EPB41L2, FBXO7, BLMH, NCK2, VPS26A, AGMAT, FKBP3, SNX6, MBNL3, LYPLA1, LOC124907782,
RPP38, LRRC20, SDHB, ODAM, VAPA, PMPCA, TMEM38B, XPO1, MAPK1IP1L, MRPL12, MRPL19, TRPC4AP, ZNF274, DAG1, IQGAP2, DDB2, DDX10, TM9SF2, ELAVL1, PEBP1, IDI1, COL9A3, TXLNA, MSMO1, YTHDF2,
PIP4K2B, EML4, GMPPA, AAR2, POLE2, KDM1A, CCT7, UTP20, PPP2R3C, ERH, SACM1L, FGFR4, MARCKSL1, CARMIL1, APOA2, POP5, MRPS7, WASHC4, SRSF9, PSMG1, BNIP3, ADAM10, CDC123, GCSH, HSD17B11,
ANKRD17, CCT4, KLHL21, POLR3D, CMC2, CDK4, MAP3K1, APOA1, UGDH, RPLP0, DCK, UBE3C, MPZL1, SLC35B1, SPTLC1, RPP40, TMX1, TSPAN4, OLA1, CAPN7, CCDC59, CD320, EMC6, LRRC47, GTF2A2,
ALG6, DCTD, CTR9, BCL7B, RPIA, SMIM10L1, TACC3, PRPF4, SEH1L, HDAC1, HACD1, NEDD8, BLVRA, ABCE1, ICAM3, KRT10, SLIRP, C1S, MRPL17, MSX1, SLC35F2, JPT1, MAGED1, TIMM9, SIX1,
DHRS11, PYCR1, MCUR1, IMPA2, RNPS1, USP1, TXNDC5, HMGCS1, HNRNPF, ATP6V1G1, DPM1, RAB5IF, P3H4, ANKRD10, TAGLN, PRMT3, ASPSCR1, AMDHD2, PRDX1, TFB1M, RNF4, AHSG, PDIA5, DHRS2, LBR,
UQCR10, SLC2A8, SEPHS1, CTNNAL1, ZBTB11, LAGE3, GTPBP6, MTERF3, SRSF3, CAPRIN1, APOC3, YTHDF3, COCH, RPL23A, SEC61A2, CHRNA5, UPF2, XPO6, EXOSC9, EED, BZW1, PTGDS, CDK6, HNRNPH2, GMDS,
RNMT, GPC3, PCNA, GNPDA1, TPM1, HPD, SCCPDH, TMED2, TRMT61B, ARPP19, RPAP3, LDHA, SERPINC1, OXSM, SEPTIN6, SLC2A6, DAZAP1, ATP5MC1, TMEM135, IST1, SLC30A10, TAF11, COG7, TRAPPC3, CPNE3,
RFC2, SNF8, CSE1L, KPTN, VMP1, RPS2, FZD7, MYO5C, TXNL4B, ISCA1, PPIC, PHYH, ENDOG, IKZF5, EIF5, DENND5A, MLEC, GAA, ATP5F1A, RPLP1, ZDHHC6, STAM, C1GALT1, RPS23, UBE2N,
CRTAP, HSDL2, TRAPPC8, NSDHL, C2CD5, GEMIN2, SERBP1, PLK1, TIPIN, COQ10B, ALDH18A1, ABCC2, PLIN3, EMC8, ODF2, GRSF1, CUTC, PRR7, PFAS, CLCN3, TOP2A, RPL41, DOLK, ATP6V0B, SCML2,
NLRP2B, RPL39, TMEM185B, SNAPC1, MTTP, SRRD, HEATR3, ATP6V0C, HACD2, RTRAF, NUP62, TSPAN3, BST2, ABITRAM, SNRPG, KANSL1, MORF4L2, RPL7A, INTS12, RABEPK, RGS2, BCAS3, ANAPC1, DNAAF2, EIPR1,
PRMT1, CDC6, POLR2D, PRDX4, SNX5, ASXL1, PSME1, NELFB, OAZ1, DENR, APOH, SELL, RPS15, COLGALT1, TGFBR3, RXYLT1, SLC5A6, POLR2G, TBC1D4, RPS26, SSUH2, ATOX1, NOC3L, MTCH2, IBTK,
UBB, PSMB3, FPGS, TIMM23, PAFAH1B3, MDH1, PLAGL2, DDX19A, CDCA3, RPS18, PDSS1, FAM216A, FTL, SPRR2B, SLC31A1, NAE1, MRPS35, ADGRE1, PRKCZ, POLR2I, ANP32B, SNRNP25, ACAA1, AKR1D1, TRAPPC12,
NOP56, KIN, CARM1, TSPAN14, ADNP2, RFX7, SBNO1, RPL35, CHST11, S100A2, SAA4, SP3, SOAT2, TTC27, GCFC2, NCOA6, STAT1, CYTH1, PIP5K1B, RPS27, SNRPB, ZNF443, BLCAP, ANAPC5, HMG20A,
EEF1A1, ANAPC10, NUP54, SKIC2, DDX54, CEP76, ECD, NUTF2, TXNRD1, VIL1, SLC37A4, ECI2, MNAT1, EMID1, GNG5, TFAM, LGALSL, AKAP11, SPRR1B, PPIA, MARCHF7, ARPC5L, TBC1D16, MIA, UBE2D1,
HSD17B12, S100A7, KANSL2, TUFM, AMBP, DYNLL1, GYS1, RPN2, TOP1, CSTF3, GSTA4, ARHGAP19, MAGED4B, PMF1-BGLAP, MAP3K4, GUF1, SF3B3, E2F6, RPS10, MGST2, ABHD4, QPRT, AXIN1, TSNAX, RPS29,
PCMT1, SEPTIN9, DIMT1, PRPF39, SPINK2, PPP4R1, SELENOF, ATP5F1E, MRPS31, ACTG1, RAN, CRLF3, NXT2, SMARCA4, TOMM34, ATMIN, RPS17, SEC23IP, STUB1, NIP7, BUD23, ARL6IP1, TRA2B, CENPN, HSF2,
HLF, NDUFC1, HNRNPA2B1, ASGR1, RAD23B, CDK5RAP1, NUP98, YIF1A, ARHGAP12, DCPS, IFT25, RUVBL2, RPS15A, ERAL1, PIP4K2A, ZNHIT3, DBF4, UBA6, UQCC1, MAPK6, TSPYL1, NFS1, RBP4, HAS2, DYNLRB1,
EHBP1, SULT1A2, BAG2, RPS3A, ELF2, SEC31A, RBM14-RBM4, TSG101, NFIL3, NAA35, COPS7A, RPS6KC1, NUP43, FER, UNC119B, EIF4H, PGAP2, BIRC5, CHEK1, LASP1, SF3A1, YWHAQ, PRPF19, ECHS1, SMC1A,
GOLPH3, ABCA8, SNRPD2, CHMP4B, SLC19A2, MTHFSD, NCOA4, RPS4X, ATP1A4, SRP54, RHOF, PPP2CA, BTN3A2, RPL7, WDR12, RPS13, DNMT3B, SKIC8, PCCB, CD99, GAS2, IPO5, CEP43, CDA, ZWILCH,
TUBA1C, ESF1, SIAH2, NDRG3, CCDC90B, SLC1A4, CASK, CCDC86, ABCG5, CHAD, NGLY1, CPPED1, KRT16, UBC, APOB, RPL13A, ACTA2, ZBTB35, OXA1L, SET, PEPD, S100A9, PPM1D, MARCHF8, ARFGEF2,
MSL2, DONSON, HSD17B10, PCF11, PLS1, MBIP, GATB, RPL27, IGF2R, KIAA0232, SS18L2, WDR1, TUBA1B, SRSF2, POLDIP2, MEMO1, CRLF1, TRIAP1, KIFAP3, SEC61B, SLIT2, SEC24C, LOC124906748, TMEM33, NR2F6,
ARPC1A, RPS24, MRPL23, SPATA6, ZFX, YAF2, PRKAR1A, GDI2, SPRR1A, ACSF2, AGTPBP1, ZNF106, COMMD1, ETV4, SEC24A, HNRNPM, ITGAE, THRAP3, NPC2, NRBF2, PTPN20, SGCB, RPL32, EDF1, SERPIND1,
FLVCR2, AP1AR, DSN1, LAMTOR3, SNRPE, DARS1, PRPSAP1, RPL30, TDP1, S100B, ZNF586, SMYD5, TFPI, EIF6, HKDC1, CPNE1, ANXA6, PSMD3, HNRNPK, TOMM70, LRIG1, THOC1, NOLC1, POLA1, LANCL1,
CLUH, MYLK, ABCA5, ANXA5, RAB9A, NDUFB3, EEIG1, ATP7B, SMCO4, TBC1D10C, SEC13, G3BP2, ZNF593, MRPL42, EBNA1BP2, OTUD3, SPATA2, EXTL2, TPX2, UAP1L1, ATP5MC3, MLF1, MCM10, PMS1, REEP5,
TMCO1, PCYT2, NHERF1, TM4SF1, PTER, CHKA, VDAC2, PHKB, LAPTM4A, PIGG, SOCS6, RPL6, GALK1, GMFB, HLA-DMA, RRP1B, RHOT1, DTYMK, IGFLR1, SLC17A9, APPL2, TMEM267, CETN2, UBE2E1, GAPDH,
MIS18A, EIF2B1, RMDN1, RPL27A, CARD8, ENO3, HOOK2, CTDSP1, SPINK5, MED24, SLC16A6, COPS4, IGFBP1, LRRC40, GLRX5, MICU2, IDH3A, GTF2IRD1, NOAZFP, UAP1, UBE4A, NEK4, SUB1, KYAT1, SLC6A14,
TUBB4B, B3GNT2, RSRC1, YWHAB, PLEKHA4, UGCG, ANG, ZCCHC24, FBXL4, YES1, PEX3, STMN1, CCL18, VPS4A, MPPE1, PTS, ARHGAP17, MEX3C, PARG, SUPT16H, ITIH2, RPA3, TGFBR2, LPIN2, YRDC,
SPTAN1, ASF1B, CENPS-CORT, CH25H, SERTAD2, ABHD3, IMPA1, TFDP1, RBM25, PTBP3, KCTD5, PPIF, U2SURP, PUM2, NPEPPS, RPP30, PAICS, GGH, SLC35A5, ABT1, KPNA3, GTF2H5, SNRPF, SCML1, CHEK2,
GCH1, TASP1, HMGB2, LARS2, PTP4A2, ABCF3, HNRNPR, NAALAD2, SLC9B2, FXN, WSB2, IL6ST, GCDH, FAM53C, FASTKD1, EMD, SEC16A, SORD, ZNF761, ATP13A2, SPOP, MXRA8, RHCG, RCBTB1, PPID,
LOC112694756, MRM3, PTCD3, RRP12, RETSAT, TFB2M, WDR43, NDUFA1, SERPINI1, EDC4, DCLRE1A, CDKN3, SREK1, MRGBP, HNRNPD, CCT3, COQ2, ZNF207, RALY, CXCL8, TIMM8B, HMGN1, COQ3, GABPA, RPL9,
PPA2, POTEF, MED28, S100P, SNX11, SLC25A10, UTP18, ID2, BBOF1, DEPDC1, IGHMBP2, ZNF556, NT5DC2, TENT5C, ABTB2, OSMR, TXNL1, RPS19, UROS, RALB, EIF4E, POLR3B, REXO4, PSMB7, PPP1R2,
CPVL, UBE2E3, CCDC91, CDKN2A, CRCT1, IFT52, HHEX, ASCC3, FAM171A1, ALDH1A1, CD96, MIS12, MYH10, PSMD8, RELN, ATRAID, SLC25A32, FBF1, ARL6IP5, PPP1CA, RNFT2, RPS27A, SKP1, TOM1, PITX1,
ITGB3BP, CALM2, PSMB1, MACROH2A2, PMP2, ZBED1, DKK1, PFN1, ARGLU1, ACTR6, MRPS22, APOO, URM1, GALNT2, ATP1B3
